# Cell-essential genes in HuP-T4

Organism: Homo sapiens
Source: BioGRID ORCS
Library: Human CRISPR Library v.1.1 (CRISPRn, knockout, Cas9)
Format: Pool, negative selection
Genes scored: 17995
Analysis: BAGEL
Hit criterion: Score.1 (Bayes Factor) > 0.0
Study: Behan FM (2019), PMID 30971826

Genes with a Scaled Bayesian Factor (BF) greater than 0 were identified as fitness genes (hits) for this cell line in this CRISPR screen. The modified BAGEL analysis computed gene-level BFs by the sgRNAs by averaging them instead of summing them. A 5% FDR threshold was used.

Hits (1134):
H2BC7, NDUFC2-KCTD14, DBR1, RPL17, RPS4X, ELOC, SKAP2, RCC1, SNRPA1, PRELID1, MED11, HMGCS1, PRELID3B, DHDDS, TCP1, POLR2A, HNRNPL, GINS1, DHFR, RPL13, CCNC, MFAP1, RPS8, RPL22, BANF1,
SF3A3, RPL7, AURKB, POLR2B, RPS19, RPLP1, RAN, GGPS1, NOP58, TSR2, KIF11, SRSF3, CCND1, RBX1, CSE1L, MED6, PPIL2, UBA52, GINS2, RACK1, DTL, YRDC, PRAMEF6, NARS1, WDR77,
VPS25, USP17L5, UBL5, UBE2I, SNRPG, SNRPF, SNRPE, SNRPD3, SNRPD1, SF3B5, SF3B3, SF3B6, RPS28, RPS23, RPS20, RPS18, RPS15, RPL8, RPL5, RPL37A, RPL34, RPL31, RPL3, RPL24, RPL21,
RPL18A, RPL15, RPA3, RPA1, RGPD6, PSMA6, PSMA3, PHB2, PCNA, NPIPA5, SNU13, MAT2A, LRR1, HSPA9, H2BC9, GTF2B, FAM86B1, EIF1AX, EEF1A1, DARS1, CDC27, CCT6A, BCL2L2-PABPN1, EIF4A3, RPL26,
CDK1, MCM7, CDC7, ATP6V1A, RACGAP1, PSMB3, POLR1F, PRPF38A, H2BC3, POLR2K, THOC2, BIRC5, KIF23, RPS12, RPL30, CPSF3, TOP2A, PUF60, RPS11, ABCE1, HNRNPK, PRMT5, RPS21, POLD1, SMU1,
RPS29, TBC1D3F, RPS15A, POLR2F, DYNC1I2, RBMX, UBE2M, ORC6, RPL12, RAD51, ATP6V0C, LTO1, MAD2L1, PSMG4, WDR33, PSMB4, DTYMK, SNW1, GTPBP4, ACIN1, RPS7, CKAP5, COPS6, PAFAH1B1, GEMIN6,
RRM1, IFNA21, IPO13, RANGAP1, SPC25, ZBTB35, DDX56, GSPT1, LCE1E, TRMT112, PREB, PLK1, COPS8, SBDS, LSM2, EIF3F, KCMF1, NIFK, ARIH1, RPL19, RBM14, CDC20, SEC61G, DBF4, SCAP,
PRMT1, TICRR, VPS28, CIAO3, MED20, POLR2C, SARS1, SKP1, IARS1, H2AC14, NAA50, YJU2, CTDP1, WDR43, XAB2, RPAP1, PRPF31, RTF2, SNRNP200, RPL11, MYC, TOP3A, TSG101, RPS16, PSMA7,
MED14, DAD1, CCNA2, THOC5, MED4, DDX21, NEDD8, PCBP2, UPF2, INTS6, XRCC6, NEDD1, KRAS, GEMIN8, HINFP, ANAPC1, ESPL1, NIP7, PSMA2, SRP54, FAU, TTC1, LSM5, PFDN6, SACM1L,
GPN2, KRTAP9-6, QARS1, RPS3, MAGOH, RUVBL2, RPL27A, GAPDH, CDK9, METTL15, BNC2, CLP1, EIF3D, PHB1, HEATR1, DONSON, NCAPD2, IGBP1, PRPF38B, RPSA, PRPF19, RPS5, POLR3A, RHOQ, WEE1,
ANAPC10, TRAPPC3, GPX4, PRPF4, GTF2E2, FBXW11, MDN1, SSX4, INTS11, EIF3B, RPL36A, COPS2, PSMB5, VCP, KAT8, ATP6V0D1, SRP19, CENPM, SF1, GYPE, NOP16, SRBD1, RPA2, AARS1, PPIL4,
DDOST, COPS5, 729574, KRTAP4-11, SEC61A1, NUP155, POLR3K, PLK4, UXT, NUTF2, SSU72, MAK16, PNN, KRTAP9-4, DYNLRB1, RPS14, LSM7, DDX3X, TMED10, VDAC1, SNAPC2, UBTF, PSMB2, METTL16, CDT1,
YBX1, MCM3AP, CHMP2A, RHEB, LSM3, DHX15, EXOSC6, UBB, SRSF7, CDC37, GARS1, UBA1, CDC123, TONSL, PSMD6, NUBP1, RRS1, CCNK, SNRNP25, USP39, COPB2, RPL23, NUS1, TERF1, POLR2H,
ACTR10, NCAPG, DUT, EIF2S3, POLR3B, LARS1, ENY2, EIF4A1, ERH, RPL23A, CRNKL1, MCM2, PCBP1, WDR46, MCM5, IMP3, MTBP, MED22, H3C13, TUBGCP3, CCT3, PGAM4, DIMT1, POLR2D, RPL32,
BCLAF1, NUDT21, LONP1, LUC7L3, UPF1, DENR, NCBP1, BMS1, GGTLC2, VARS1, SNAPC1, MARS1, RABGGTB, PPWD1, EFTUD2, FBXO5, RPF2, RIOK1, RPL36, EIF3I, TOP1, EIF2B3, LSM4, U2AF2, NOL12,
ANKLE2, DEXI, GPKOW, PPP1R12A, IFITM3, UFD1, NUP133, TRIAP1, POLR2E, TTC7A, TANGO6, NSF, SUPT16H, WDHD1, SNF8, EIF4E, SNRPD2, CTCF, PSMB7, NUCLEOLIN, CNOT3, PSMC4, ERCC3, H2AC17, MED28,
RPS9, DDX20, KARS1, TRAPPC8, RAC1, CENPE, DDB1, CDC16, DDX18, EIF2B4, RPS24, RRN3, TXNL4A, TUT1, RPL18, GNL3, CDC45, PPP1R8, EIF2B2, PSMD3, CARS1, SS18L2, NMD3, LYRM4, SDAD1,
GEMIN7, PMPCA, RPL4, RPL14, SEM1, HSPE1, TUBGCP4, PAM16, RPL10A, EEF2, FARSA, ZBTB11, ELOB, CSNK2B, AQR, RHOA, ATP6V1G1, ATP6V1H, PGD, ABCB7, SPTLC1, COPB1, CDK11A, MAD2L2, MRPS10,
CNTLN, DHX37, ATP6V1B2, H3-4, CCT8, SF3A2, TTC27, INTS9, EIF2B5, DDX39B, NUDT4, NPLOC4, SCFD1, RPL7A, SMARCB1, SMC1A, TCOF1, SART3, USPL1, ALG2, MCM6, UROD, NRDE2, CCT2, PSMC6,
SNRNP27, COPA, MRPS5, EFR3A, POT1, HDAC3, ELL, EPRS1, RIOK2, NUP160, TARS1, RBM22, RPL28, DEFB129, GTF2E1, RRAGC, PRC1, RPL7L1, MED27, KRTAP5-10, EXOSC9, PGGT1B, PCYT1A, SRSF2, ISCU,
NVL, RBBP6, DMAP1, MBTPS1, MUC20, WBP1, LCE1A, RBM17, PRPF8, POLD3, FDX2, SNAPC4, PPAN, PRIM1, CRCP, SMC4, PHAX, PFDN2, BORA, SNAPC3, THOC3, DDX49, VPS26A, TPT1, PDPK1,
EXOSC4, BRF2, SEC13, CFAP298, MED31, FECH, PPP1CB, POLR2L, DKC1, TRPM7, MIS12, PSMC3, LDHA, SDHC, RRM2, RPS13, STN1, ZRSR2, UTP15, ADSL, NAA15, CDC5L, NAPA, TRNT1, SRSF11,
SPOUT1, SMC2, POM121C, EIF1, EIF3A, SOD1, KIN, BCAS2, RPLP2, PCID2, RPLP0, SCGB1C1, PPP4C, RFC5, CHAF1B, TRAPPC11, POLR3C, HUWE1, NAT10, TIMM9, XCL1, SPCS3, SNRNP35, NXF2, NUF2,
CENPW, PSMA1, PRPF40A, CDC73, EGFR, ZNF705D, ERVW-1, SPTLC2, CPSF2, TPX2, ECD, CDC42, SENP6, SDE2, BYSL, PMF1-BGLAP, PRAMEF5, H2BC4, USP5, CAPZB, BUD23, PSMD14, YEATS4, DNM2, RRAGA,
LCE1F, RRP12, XRN2, MPHOSPH10, CDC23, NDUFAB1, CLNS1A, NOB1, TNPO3, ELAC2, BUB3, EWSR1, CHERP, YAP1, TINF2, COPG1, PNPT1, PTPN11, CCT7, RPL13A, PLGLB2, ARL2, POLD2, RSL1D1, MAX,
UTP11, PSMC2, RPL6, MASTL, PISD, ELP3, MVD, SAE1, WDR70, ARPC4, RUVBL1, GPS1, FARSB, NSL1, CHMP7, FNTA, SAP18, RAMAC, SPDL1, SUPV3L1, SRP9, PSMD11, PMF1, CCNB1, DR1,
ALG14, ALG1L1P, MYH9, DCTN4, ISY1-RAB43, NRF1, GTF2H2, MED30, RPAIN, TGS1, DDX47, POLR1C, TUBA1C, URI1, INTS8, TRAPPC2, H2BC11, TUBG1, STX18, RPS2, SMC5, BRIX1, KRR1, CENPN, BUD31,
NME2, SPIN2A, KRTAP5-11, KANSL2, HJURP, SLC25A5, CCT4, LSM12, CWC22, RBBP5, ZPR1, UTP4, CXCL11, UTP20, RPP38, DHFR2, RPS10, SUPT5H, KRTAP5-8, ZNHIT2, TVP23C, TAF6, PSMA5, ORC4, PPIA,
TRAPPC5, DNLZ, NAA20, AKIRIN2, POP5, SNRNP70, TARDBP, UBR4, EFL1, GTF2H2C, NDUFAF1, POLR1E, PLRG1, PTPN23, PAK1IP1, UBAP1, TSR1, TBL3, TXNL4B, TOMM22, NCKAP1, NOL10, RNPS1, GEMIN4, SRRT,
RPS27A, WARS1, POLE2, KRTAP5-6, H2BC13, PSMB6, KRT86, SLU7, KRTAP5-1, PSMD4, RFK, RNMT, SLC7A6OS, POLR2I, GBF1, KPNB1, GFPT1, PSMG3, LIMS3, SUPT6H, H3C14, TMEM230, POLR1B, NOL9, DSCR4,
MARCHF5, SNRPB, RAD21, CDK7, ELP4, TMA7, RASA4, LYRM7, GEMIN2, CENATAC, ATP6V1D, MYBL2, EIF3CL, SMC6, NUP88, MCM4, NAA38, XRCC5, NOL6, PWP2, PES1, DNAJA3, ACVR2A, CSTF3, SUMO1,
RFC3, IFNA1, HSP90B1, GPN1, MT1E, ZC3H8, ACTL6A, SNAP23, EXOSC3, EAPP, EIF3J, EXOSC2, COPE, TTI2, PTTG1, ATP2A2, PSMA4, U2SURP, METTL14, CRIPTO, ATP5F1A, CCNH, PCNP, DSTN, RTEL1,
EIF3C, HNRNPC, UQCRFS1, TRAPPC1, GTF2IRD2, CHEK1, TLK2, NUP85, KNL1, NUDC, DHX16, SMG1, PSMD1, POLA2, NCBP2, GNL3L, SF3A1, EIF3E, TPR, UBE2L3, RFC2, WTAP, BRF1, ALDOA, TRRAP,
GOLGA6A, STRAP, NDUFB9, CENPC, IFNL2, NDUFA5, NUFIP1, LTV1, PPP1R11, PABPN1, MTREX, GTF2IRD2B, RBM25, WDR75, ZNF141, CINP, GTF3C2, SMNDC1, NDUFB3, CMPK1, BAK1, PYROXD1, RPL27, AFG2A, SCD,
GTF2A2, SRRM1, NKAP, RPS6, MEPCE, BNIP1, HMGCR, DDX41, CCT5, HARS1, SAP30BP, SUMO2, RPL35, ELP1, POLE, MAU2, RALBP1, AHNAK, PIP5K1A, XRCC3, ARHGEF5, WDR36, ICE1, RBM39, PSMD12,
HCFC1, FSAF1, TOPBP1, DNTTIP2, POLR3F, SASS6, SSRP1, CLSPN, DHPS, GTF2H3, EIF2S1, TRIM28, PLEKHM1, VRK1, RAF1, PPP1R7, GTF2F2, SKA1, CEBPZ, CENPK, NOC2L, PDCD11, NCAPG2, ERCC2, KANSL3,
PDCD7, OGT, GRPEL1, U2AF1, BRD4, NUP50, TIPARP, MRPL34, PA2G4, GTF3C4, TOMM7, LAS1L, LIN52, TRIM49D1, TFDP1, MCRS1, FTSJ3, BUB1B, PPP1R2, DCTN3, RBBP8, FKBP1A, MRTO4, SLC25A3, DNAI4,
OSBPL2, VIRMA, MCM3, FNTB, POP1, RPL26L1, EEF1G, VTI1B, SAMM50, DYNC1H1, POLR3G, MVK, WDR5, CPSF6, EIF6, GNL2, RBMXL1, CTC1, TAF1B, ACTG1, DCTN5, WDR74, ARHGEF35, OTOP1, ZCCHC9,
PPP3CB, ATP6V1C1, FBL, RPP21, AHCY, RINT1, NRBP1, GEMIN5, CLEC18C, NOL8, FIP1L1, RRP1, FZD5, SLC25A38, TBL1XR1, MED7, PDRG1, TBCB, ORC1, SEH1L, C6orf89, FDPS, RNGTT, IDH3A, CLTC,
SNRPB2, ATXN10, MRPL36, GTF2H1, COPZ1, PKM, GMPS, COX6B1, PPP4R3A, SLC20A1, GRB2, LY75-CD302, COX17, NHP2, WDR3, TFIP11, DHX8, ECT2, TRIM37, SMS, NFYC, GRK4, CRKL, TMEM183A, RCL1,
RAD17, DAP3, TIMM44, SRSF1, GTF3C5, EIF4H, HAUS1, WDR18, KANSL1, LCE5A, KAT7, TUBB4B, RABL2A, PRB4, NMT1, H2BC15, WBP11, TIMELESS, FCF1, HSPA13, EPC2, MBTPS2, ST3GAL1, CPSF1, ADH5,
SDHD, DDX10, YKT6, EIF5A, NFE2L3, TAF12, TYMS, CDC26, COX7B, RAE1, LAMTOR3, KDM2A, ATP6AP2, PNO1, NDUFAF4, CENPA, VHL, CCDC59, SLC9B1, CYCS, SFPQ, EIF5AL1, THAP5, NSA2, SSX2,
DNAJC17, DPPA3, LLPH, KCTD9, GTF3C3, NLE1, INTS3, WDR12, AAMP, DUXA, UBE2D3, CTNNBL1, LSG1, DDX54, NDUFA11, ATP6V1E1, ABCF1, BAZ1B, TMEM131, ATR, GGNBP2, PRR13, NCAPH, AP3S1, NDUFB10,
TFB2M, PMPCB, ATP6V1F, TIMM10, HMGA1, PGAM1, OPA1, SMC3, ANAPC2, BANP, MRPS22, ZNG1A, SYMPK, ZNF429, DPAGT1, EIF5B, NOM1, EIF3G, NDOR1, IL18, AP1S2, CHAF1A, DNAJB6, RPL35A, NGDN,
MYBBP1A, USP10, NOTCH2NLA, RPAP3, OCIAD1, ACTR2, NUP153, ATP5PB, ZNF285, F8A3, KRTAP4-2, NOP2, LGALS9C, VPS35, RMI1, UTP25, DCTN2, DDX42, DNAJC8, SLC4A7, UQCRQ, PTMA, WDR82, UQCRB, METAP2,
ARCN1, HUS1, ARPC2, YARS1, ZZZ3, HEPN1, WDR24, MMS22L, ZMYND8

Cells: HuP-T4 (Pancreatic Adenocarcinoma Cell Line)
Setup: Timecourse, 14 Days
Phenotype: cell proliferation
